# CPC006 HT29 6H-BRD-K64642496-40.0

Organism: Homo sapiens
Source: Enrichr library LINCS L1000 Chem Pert
Set type: genes differentially expressed after treatment with a drug or compound
Resource: https://clue.io/

Up-regulated or higher (33):
ADCY2, ADH5, ARID5A, ASRGL1, C2CD5, C5, CBLL1, CCDC144A, CCL25, CDH3, CEP76, CLPX, COL4A3, CRISP1, DRD1, EDA, EI24, EMX1, EPN2, GRID2, HCRTR2, JUN, MAIP1, MNAT1, MROH9,
NOTCH1, PLS1, PRKAG2, SCYL3, SNCA, SOX11, TRIM13, XK

Down-regulated or lower (13):
- FKBP4 (FKBP prolyl isomerase 4)
- PPIL2 (peptidylprolyl isomerase like 2)
- FDFT1 (farnesyl-diphosphate farnesyltransferase 1)
- ALDOA (aldolase, fructose-bisphosphate A)
- CLEC1B (C-type lectin domain family 1 member B)
- DCP1A (decapping mRNA 1A)
- ARMH3 (armadillo like helical domain containing 3)
- CCDC33 (coiled-coil domain containing 33)
- ALDH9A1 (aldehyde dehydrogenase 9 family member A1)
- CCDC40 (coiled-coil domain 40 molecular ruler complex subunit)
- DCPS (decapping enzyme, scavenger)
- ASIC2 (acid sensing ion channel subunit 2)
- SH3BP5 (SH3 domain binding protein 5)
